Set: FUT2
Species: Homo sapiens
Database: Harmonizome dataset CM4AI KOLF21J CRISPRi Gene Perturbation Atlas
Description: fucosyltransferase 2 (secretor status included). The protein encoded by this gene is a Golgi stack membrane protein that is involved in the creation of a precursor of the H antigen, which is required for the final step in the soluble A and B antigen synthesis pathway. This gene is one of two encoding the galactoside 2-L-fucosyltransferase enzyme. Two transcript variants encoding the same protein have been found for this gene. [provided by RefSeq, Jul 2008] (NCBI Entrez Gene Database, 2524)
Set type: gene perturbation
Association: gene-gene perturbation associations by differential expression of gene A following perturbation of gene B
Measurement: gene expression by RNA-seq

Increased expression (277):
SCG2 TMEM191B LRRC55 LRRC56 UCP1 OLIG1 NFAM1 TUBB8 MFAP4 GPR21 HCRTR2 CA8 ARHGEF15 SLC9C2 VSTM2A SLC25A45 IZUMO3 IGFL4 RAI2 CYP2A13 PRICKLE4 NANOS2 PGAM4 MAGEA2 ZNF467
SERPINE1 RRAD PEAR1 AZGP1 SLC5A11 NRROS CXCL2 MYO10 MYO16 CPLX3 ETV7 C2orf78 CHRNB2 MPP4 PRR29 UPP2 LHX1 DDX53 FGF9 TPRX1 TTC9 OXT ADAMTSL2 ABCG4 SNPH
PTGER2 CACNG1 NLRP10 OR2AJ1 DPPA3 S100A1 BRICD5 HBB HBD PTK6 NR2F1 C1orf53 EPCIP MLN IQUB SMLR1 ADRB3 PAPOLB OR52E5 GATA4 PRDM7 PRDM6 CSAG2 ACE2 RPF2
ASIC4 OR2T8 TRPC7 LRRC8C-DT C1orf232 CIMAP1D LOC124903233 H4C12 SMIM31 PEAK3 GARIN1A PLPP4 GUCY1A1 MYOCOS PHF24 ALDOB C7orf57 CELA2A ZFP2 PTGDR2 MAP1LC3C PRB4 RAB41 OR5H2 TAS2R9
PDILT HNF4A PLVAP XPNPEP2 PDE6A NYAP2 DNAJC5G TEX101 BIK ARMS2 SLC12A3 CREB3L3 CFTR PDE1B GZMM IL5 IL6 SETDB1 OR11A1 NPIPB9 NR1I3 EDAR SLC5A8 ACOX2 KLHL1
S100A14 BTNL9 ARR3 OR9A4 CXCR2 ABLIM3 NKX6-2 HMGB4 HSPA1L GSTT2B GPR12 GPR149 SEMG1 SMPD1 TSNAXIP1 IL40 CNTF LRRN4 C11orf42 EDN2 EDN1 CLDN34 GLOD5 CCNI2 FAM163A
CER1 PTGR2 ZFP92 EPGN HLA-DQA1 FERMT3 KLC1 EPHA10 ZC3H12D GLRB CHI3L2 COMP OTOP2 CD27 GOLGA6B HMGCS2 SLC6A17 TRADD CISH DND1 BAHCC1 IFNL4 GPR68 DMRT1 DYDC1
IL32 ANGPTL3 UPK1B GJB3 TGM5 TGM3 GABRG1 KCNH1 ANXA1 TRPM1 TRPM8 IL33 NKPD1 MAGEB17 CFI SPINT4 NEUROD4 ASCL3 KIF19 POPDC2 IL17B CEACAM21 DTNBP1 SIDT1 LAG3
ADM5 LAMP3 C17orf107 NGB ACBD7 GNG8 PCDHGB5 BTG4 NACA2 EBF2 ADRA2B DRC1 IL12B PRAM1 C9orf57 PRRX1 CARD9 ARMCX6 OR52N2 CSF2RA SLC43A1 AP2M1 SH3GL3 POLE2 COQ10A
CPLANE1 TUBA8 TUB SLF2 GPBP1L1 HMOX1 ARSB DHDDS ART5 SPATA24 ULBP3 CMTM2 MRAP PKD1L1 PRKAR2A PSMB4 RALA FAXDC2 ABHD12 CCAR2 ING2 TLE4 IQCH TMEM161B ANXA3
PACS2 LIPE FBN1 RHOD RAB6A IRAK4 RING1 ZBTB22 FYCO1 DOCK9 MSL1 FOXH1 SLC35D4 ZC3H7B CALD1 NCALD HTATIP2 UBA1 TRPT1 SEMA3F C1QTNF4 STK38L CYB5R1 ACOX1 H2BC15
RIMS2 PHACTR4

Decreased expression (109):
CLDN23 SLC46A1 LTBR DUS1L ANPEP COL12A1 VPS37D MARVELD2 EPN1 KCNJ12 ROM1 AZIN2 MISP3 SLC10A4 INTS8 TMEM196 PCP4L1 PTAFR VSTM2B ASB12 HDIP1 CA7 KIAA0319 TTPA TMPRSS5
SLC2A2 EIF4E TSPAN32 IL4I1 SIAH3 DRD3 CRHR2 SYCP1 SFRP5 CEL ZC3H12A NT5DC4 ACSBG2 MAPDA CCK SLC12A1 TTC29 ALKAL2 GGACT TNNI3K EBF3 SH3PXD2A RTBDN REXO2 LAPTM4B
MPDZ TM2D2 DISP3 HBEGF TAB1 DYNC1H1 PROKR2 BMP1 TDRD12 SLC26A6 FUCA2 PTPN2 ZNF668 SLC25A3 MRPS33 HTATSF1 UQCRB TJP2 TAF11 IL17RD SPRED2 VIPR1 AARSD1 ANKRD18B TMEM31
LYPD3 BTBD17 ADCYAP1R1 BRME1 ACAT2 DKK3 ALAS1 RLF OXA1L DDX60 TAC1 NBPF19 MAFG MCRIP2 REEP6 ZNF497 OXCT2 SPICP3 ZNF154 CPSF4 LRP1B ERVK3-1 PDLIM7 STUB1 UQCRH
PPM1M ERGIC2 BABAM1 PTAR1 NDUFV2 SLC25A25 RPS13 CLTB RMND1
